Organism: Homo sapiens
Source: Enrichr library Old CMAP
Set type: genes differentially expressed after treatment with a drug or compound
Resource: http://www.broadinstitute.org/cmap/

Up-regulated or higher (100):
ABCA2 ACTN2 AKR1C1 ALDH1A3 APAF1 APBB2 ARHGDIG ATP2A3 BTBD7 C1QTNF3 C1RL CAMSAP1 CASP2 CD3D CD82 CDKN2D CEACAM1 CLUHP3 COL4A2 CSTA CYP1A1 CYP1A2 CYP1B1 DCAF15 DGAT1
DHX34 DNMT3A ELK4 ELOVL5 ENTPD4 EPOR EPX ESR2 EXOC7 EXTL3 FILIP1L FSTL3 GAS7 GM2A GMIP GSN H1-3 HLA-DRB6 HLCS IGFBP5 ITFG2 ITGB6 KCNAB2 KCNJ5 KREMEN2
KRI1 LHX6 LIMK2 LINC00339 LRCH1 LTBP2 MAP4 MOCS1 MSL3 MYOF NGLY1 NR4A2 ODAD2 PALS2 PAX5 PCDH9 PEX3 PIGN PLAUR PLLP PLXNB3 PMS2P11 PMS2P2 POFUT1 POLR1HASP
PPP3R1 PTPN21 PXDC1 RNF39 RPS6KA4 SAMD4A SIN3B SMARCA4 SOAT2 STON1 TAOK1 TCHH TGFB2 TLE1 TMEM209 TMEM63A TRIM3 TUBB7P UBE3A ZBTB22 ZHX3 ZNF230 ZNF280A ZNF304 ZNF747

Down-regulated or lower (100):
- ABHD3 (abhydrolase domain containing 3, phospholipase)
- ACTL8 (actin like 8)
- ANKRD26 (ankyrin repeat domain 26)
- APBB3 (amyloid beta precursor protein binding family B member 3)
- ATF3 (activating transcription factor 3)
- BAG4 (BAG cochaperone 4)
- BAGE (B melanoma antigen)
- BAP1 (BRCA1 associated deubiquitinase 1)
- BBS7 (Bardet-Biedl syndrome 7)
- BCAS1 (brain enriched myelin associated protein 1)
- BGLAP (bone gamma-carboxyglutamate protein)
- BMP4 (bone morphogenetic protein 4)
- BPHL (biphenyl hydrolase like)
- CABYR (calcium binding tyrosine phosphorylation regulated)
- CCDC121 (coiled-coil domain containing 121)
- CEP162 (centrosomal protein 162)
- CHAC1 (ChaC glutathione specific gamma-glutamylcyclotransferase 1)
- CLSPN (claspin)
- CWC25 (CWC25 spliceosome associated protein)
- DDIT3 (DNA damage inducible transcript 3)
- EEIG1 (estrogen-induced osteoclastogenesis regulator 1)
- ENPEP (glutamyl aminopeptidase)
- EVPL (envoplakin)
- FAM131A (family with sequence similarity 131 member A)
- FEM1C (fem-1 homolog C)
- FGF23 (fibroblast growth factor 23)
- FGGY (FGGY carbohydrate kinase domain containing)
- FKBP14 (FKBP prolyl isomerase 14)
- FRK (fyn related Src family tyrosine kinase)
- GALK1 (galactokinase 1)
- GAREM1 (GRB2 associated regulator of MAPK1 subtype 1)
- GSTT1 (glutathione S-transferase theta 1)
- H2AC14 (H2A clustered histone 14)
- HIRA (histone cell cycle regulator)
- IL17RA (interleukin 17 receptor A)
- IPO8 (importin 8)
- IREB2 (iron responsive element binding protein 2)
- IRF6 (interferon regulatory factor 6)
- ITGA6 (integrin subunit alpha 6)
- ITPKB (inositol-trisphosphate 3-kinase B)
- JMJD4 (jumonji domain containing 4)
- KCNMB4 (potassium calcium-activated channel subfamily M regulatory beta subunit 4)
- KIAA0319L (KIAA0319 like)
- LOC730101 (uncharacterized LOC730101)
- LRRC37A2 (leucine rich repeat containing 37 member A2)
- LZTR1 (leucine zipper like post translational regulator 1)
- MAB21L4 (mab-21 like 4)
- MFSD11 (major facilitator superfamily domain containing 11)
- MKS1 (MKS transition zone complex subunit 1)
- MRNIP (MRN complex interacting protein)
- MRPL2 (mitochondrial ribosomal protein L2)
- MRPL52 (mitochondrial ribosomal protein L52)
- NCSTN (nicastrin)
- NOTCH1 (notch receptor 1)
- NPIPB15 (nuclear pore complex interacting protein family member B15)
- NUS1P3 (NUS1 pseudogene 3)
- PARP16 (poly(ADP-ribose) polymerase family member 16)
- PELI1 (pellino E3 ubiquitin protein ligase 1)
- PHLPP1 (PH domain and leucine rich repeat protein phosphatase 1)
- PLA2G12A (phospholipase A2 group XIIA)
- PLD3 (phospholipase D family member 3)
- PRRG1 (proline rich and Gla domain 1)
- PTPRE (protein tyrosine phosphatase receptor type E)
- RGP1 (RGP1 partner of RAB6A GEF complex)
- RIPPLY3 (ripply transcriptional repressor 3)
- RNF170 (ring finger protein 170)
- RPH3AL (rabphilin 3A like (without C2 domains))
- SEC22A (SEC22 homolog A, vesicle trafficking protein)
- SEMA4D (semaphorin 4D)
- SERPINF1 (serpin family F member 1)
- SEZ6L2 (seizure related 6 homolog like 2)
- SH2B3 (SH2B adaptor protein 3)
- SHROOM2 (shroom family member 2)
- SIRT6 (sirtuin 6)
- SKA1 (spindle and kinetochore associated complex subunit 1)
- SLC12A5 (solute carrier family 12 member 5)
- SLC22A14 (solute carrier family 22 member 14)
- SLC25A21 (solute carrier family 25 member 21)
- SLC35C1 (solute carrier family 35 member C1)
- SLC46A3 (solute carrier family 46 member 3)
- SLC9A1 (solute carrier family 9 member A1)
- SNAPC2 (small nuclear RNA activating complex polypeptide 2)
- SPRYD7 (SPRY domain containing 7)
- SSBP3 (single stranded DNA binding protein 3)
- SUN2 (Sad1 and UNC84 domain containing 2)
- TBC1D19 (TBC1 domain family member 19)
- TBL1XR1 (TBL1X/Y related 1)
- TLN1 (talin 1)
- TRAF6 (TNF receptor associated factor 6)
- TRIM5 (tripartite motif containing 5)
- TUBA3D (tubulin alpha 3d)
- USP27X (ubiquitin specific peptidase 27 X-linked)
- VPS39 (VPS39 subunit of HOPS complex)
- WDR13 (WD repeat domain 13)
- WDR47 (WD repeat domain 47)
- YEATS4 (YEATS domain containing 4)
- ZMAT5 (zinc finger matrin-type 5)
- ZNF250 (zinc finger protein 250)
- ZNF480 (zinc finger protein 480)
- ZNF816 (zinc finger protein 816)

Gene list: pipenzolate bromide-3460
